pancuronium bromide-7329
Homo sapiens, Harmonizome dataset CMAP Signatures of Differentially Expressed Genes for Small Molecules

Set type: small molecule perturbation
Association: gene-small molecule associations by differential expression of gene following small molecule perturbation
Measurement: gene expression by microarray

Increased expression (99):
- ACTG2 (actin gamma 2, smooth muscle)
- AGAP2 (ArfGAP with GTPase domain, ankyrin repeat and PH domain 2)
- AMACR (alpha-methylacyl-CoA racemase)
- APAF1 (apoptotic peptidase activating factor 1)
- AUTS2 (activator of transcription and developmental regulator AUTS2)
- CACFD1 (calcium channel flower domain containing 1)
- CAMK1 (calcium/calmodulin dependent protein kinase I)
- CAMSAP1 (calmodulin regulated spectrin associated protein 1)
- CARD14 (caspase recruitment domain family member 14)
- CASKIN2 (CASK interacting protein 2)
- CBL (Cbl proto-oncogene)
- CNOT4 (CCR4-NOT transcription complex subunit 4)
- CSF1R (colony stimulating factor 1 receptor)
- DIAPH2 (diaphanous related formin 2)
- DPYSL4 (dihydropyrimidinase like 4)
- DSCAM (DS cell adhesion molecule)
- E2F4 (E2F transcription factor 4)
- EFNA3 (ephrin A3)
- EIF4EBP2 (eukaryotic translation initiation factor 4E binding protein 2)
- ELP1 (elongator acetyltransferase complex subunit 1)
- ELP6 (elongator acetyltransferase complex subunit 6)
- EMID1 (EMI domain containing 1)
- EPHA1 (EPH receptor A1)
- FBXO41 (F-box protein 41)
- FBXW10B (F-box and WD repeat domain containing 10B)
- FLJ11292
- FZR1 (fizzy and cell division cycle 20 related 1)
- GNA14 (G protein subunit alpha 14)
- GPR22 (G protein-coupled receptor 22)
- GRIK5 (glutamate ionotropic receptor kainate type subunit 5)
- GSTA3 (glutathione S-transferase alpha 3)
- H3C11 (H3 clustered histone 11)
- HCAR3 (hydroxycarboxylic acid receptor 3)
- HPS1 (HPS1 biogenesis of lysosomal organelles complex 3 subunit 1)
- IL22 (interleukin 22)
- ING4 (inhibitor of growth family member 4)
- IQCC (IQ motif containing C)
- IRS2 (insulin receptor substrate 2)
- ITGB3 (integrin subunit beta 3)
- JHY (junctional cadherin complex regulator)
- LZTFL1 (leucine zipper transcription factor like 1)
- MAGOH2P (mago homolog 2, pseudogene)
- MAP1A (microtubule associated protein 1A)
- MAP2K5 (mitogen-activated protein kinase kinase 5)
- MBD3 (methyl-CpG binding domain protein 3)
- MEF2D (myocyte enhancer factor 2D)
- MIR9-1HG (MIR9-1 host gene)
- MMP16 (matrix metallopeptidase 16)
- MUC1 (mucin 1, cell surface associated)
- NF2 (NF2, moesin-ezrin-radixin like (MERLIN) tumor suppressor)
- NFKBIL1 (NFKB inhibitor like 1)
- NME5 (NME/NM23 family member 5)
- OVOL2 (ovo like zinc finger 2)
- P2RX1 (purinergic receptor P2X 1)
- PARD6A (par-6 family cell polarity regulator alpha)
- PAX5 (paired box 5)
- PCDHGA1 (protocadherin gamma subfamily A, 1)
- PCNX1 (pecanex 1)
- PCSK6 (proprotein convertase subtilisin/kexin type 6)
- PDE4B (phosphodiesterase 4B)
- PIGC (phosphatidylinositol glycan anchor biosynthesis class C)
- PIN4 (peptidylprolyl cis/trans isomerase, NIMA-interacting 4)
- PLCB1 (phospholipase C beta 1)
- PLEKHA2 (pleckstrin homology domain containing A2)
- PLPP3 (phospholipid phosphatase 3)
- POLR1HASP (POLR1H antisense, pseudogene)
- PRF1 (perforin 1)
- PRKG2 (protein kinase cGMP-dependent 2)
- PSCA (prostate stem cell antigen)
- RABGAP1L (RAB GTPase activating protein 1 like)
- RBFOX1 (RNA binding fox-1 homolog 1)
- RGS12 (regulator of G protein signaling 12)
- SCAPER (S-phase cyclin A associated protein in the ER)
- SCN10A (sodium voltage-gated channel alpha subunit 10)
- SCUBE2 (signal peptide, CUB domain and EGF like domain containing 2)
- SEC24D (SEC24 homolog D, COPII component)
- SIGLEC7 (sialic acid binding Ig like lectin 7)
- SIK2 (salt inducible kinase 2)
- SIVA1 (SIVA1 apoptosis inducing factor)
- SLC25A21 (solute carrier family 25 member 21)
- SLC43A3 (solute carrier family 43 member 3)
- SLC4A4 (solute carrier family 4 member 4)
- SMAD1 (SMAD family member 1)
- STMN1 (stathmin 1)
- STS (steroid sulfatase)
- TADA3 (transcriptional adaptor 3)
- TAPBP (TAP binding protein)
- TBC1D22A (TBC1 domain family member 22A)
- TGFB2 (transforming growth factor beta 2)
- THRAP3 (thyroid hormone receptor associated protein 3)
- TOP3B (DNA topoisomerase III beta)
- TRPV1 (transient receptor potential cation channel subfamily V member 1)
- TSPAN9 (tetraspanin 9)
- VDR (vitamin D receptor)
- ZIM2 (zinc finger imprinted 2)
- ZNF224 (zinc finger protein 224)
- ZNF286A (zinc finger protein 286A)
- ZNF696 (zinc finger protein 696)
- ZNF710 (zinc finger protein 710)

Decreased expression (99):
ABHD17B, ANKRD36, ANXA2P3, ARID3A, ASH1L, BAG4, BCL2L13, BCORL1, BMP4, C14orf132, CAMTA1, CDK5RAP2, CEMIP, CHKB, CILK1, CPNE1, CTC1, CTH, CWF19L1, CYP2J2, DAPP1, DCAF13, DDIT3, DET1, DGCR11,
DOCK1, EFHD2, ETAA1, FBRS, FBXO31, FKBP10, FRS2, FSTL3, GLB1L2, GPC3, GPX2, GRTP1, H2AC13, H2AC18, HPS6, HSPA2, IFITM1, IL15RA, IL17RA, IMPACT, IRF2BP1, IRF6, KIAA0513, LIN7B, MANBA,
MKLN1, MMP15, MORC3, MTERF4, MTRF1, MUL1, NDE1, NDST2, NEAT1, NUDT13, OLFML2A, PACS1, PAFAH2, PARPBP, PCDHB8, PGP, PIM2, PLD3, PPM1F, RP2, RPAP2, RPH3AL, SDC3, SEMA4D, SH2D4A,
SLC41A3, STBD1, STX5, SUZ12P1, TAGLN, TBCCD1, TCTN1, TMEM254, TOP6BL, TPCN1, TRAPPC14, TRIM5, TRMU, TUBA3C, USP6NL, VAV1, XPNPEP3, ZDHHC13, ZNF141, ZNF212, ZNF227, ZNF623, ZNF665, ZSCAN5A
